GSPT1
Homo sapiens, CM4AI KOLF21J CRISPRi Gene Perturbation Atlas, Harmonizome

Up-regulated genes (341):
THRSP PLEKHB2 CSRNP1 ZNF491 RNASEH2A HTR4 SELENON CLCF1 ICA1L FRMD1 ACSBG1 EXD1 MYO18B SCN1B LOC124902436 MEIOB FAM186A KCNH5 FLYWCH1 UGGT1 CDKL4 CNR2 GPR78 SLC31A2 BEND5
OR3A2 RSPO4 CATSPERE UPK3BL2 ALDH6A1 DYNLT5 SMIM36 OOSP3 TUSC2 DKKL1 ZNF3 STAR SLC2A9 H2BC18 DPRX KIF4B MDGA1 ARHGAP15 MGST3 SEMA7A ASCL2 NPAS3 LY6L PLXNA2 TDRD1
OR1F1 JUNB DNAH10 TCTN2 TAS2R30 MYL3 BTBD18 POPDC2 BTN3A2 CHML GRIN1 SLC51B RXFP2 SAXO1 DNAJC8 ZNF324 FAM124B CPEB1 LMO2 RAPGEF6 POMP ITIH6 CYP4Z1 LYPD5 ADGRD1
CYP11A1 CR1 LPAR6 ADAMTSL2 SUN3 SCARA5 KLHL34 DERL2 SVIP CORO2B PLA2G15 HTR3E IGSF1 TSBP1 GGCT ARHGAP25 H1-2 MACROH2A2 GAS2 TRIM54 MAP2 BSN PRRT1B CARD6 SLC25A3
MRPS10 NMBR DLEU7 NINJ1 CPED1 IFI16 ARGFX NODAL TUBGCP6 SOX21 SULT1A3 FAM149B1 MSRB2 SERTM1 DDB1 WDR90 TNS4 CHD1L ZBTB32 HS6ST3 NPTX1 ADAM28 TRMO APOO PGF
ARMC5 PYGO1 DPEP1 NDST4 PLEKHD1 NAXD LEKR1 ARPP19 KIAA1143 DRICH1 COL4A3 HEY1 MME PLCB1 CALY WNT3 CATSPERQ TNNC1 C7orf78 ZNF624 TCL1B B3GALT2 ZNF546 PRPF40A IL17D
AMMECR1 CD160 MAPK15 LOC122526780 PEX11B COL7A1 TEAD3 SLC43A1 GIP NDUFB2 GPA33 DOK7 PAQR6 CFAP70 XKRX MIXL1 MPZL2 MRPL10 B4GALNT1 BHLHA15 MLIP CELF6 PLP1 CLNK HHIP
FAM111B TK2 SKIL TMEM86A FOSL1 DHFR2 SLC46A1 CBARP OPRD1 MMP3 MMRN2 LAMA2 CCND2 GET4 NFE2L1 LSMEM1 C9orf43 ARSA NOPCHAP1 ALOX12 PRRT1 OR2F1 ACP5 H2AC6 PPP1R3D
ZNF597 ATAD3C TBX6 PIANP YWHAB ART3 TMEM168 RYBP B4GALT7 DGKK CLVS2 HMCN2 MYOM3 ERV3-1 NUDT11 TTL PMVK KCNIP2 NUDT9 NCOA7 FBXO32 ADH6 TMEM182 HADHB LGALS3
CPSF1 ADH1A SLX1A FSTL4 STMN4 SIK1 HLA-DRB1 TLR5 DEGS2 AMPD1 CDHR1 OR2L2 POU3F4 SPACDR SEMA3F SACM1L HMGCLL1 MAFG WNT16 EFHB LRMDA TK1 SYP S100A2 UGGT2
EIF4A3 MMP14 SPDYE2B SMCR8 SLC67A1 KBTBD7 GBP6 FCER2 GTF2E2 TMEM200C SCO1 B3GNT9 OLFM1 KLK10 GGH ADCY6 FKRP NSG1 HNMT ANGPTL1 BBS12 IL32 PAG1 DCST1 BCL2L10
PPP3CB RABGAP1 CCDC62 CDCP2 THSD7A GFRA3 LRRN3 SGPP2 COMMD5 ZMYND12 APOM SPIRE2 SMAP2 FLNC PITPNA ACSL1 BATF2 TYMP BORCS6 IRF7 PLK2 KCNJ10 RPN1 NELL1 CCDC9
MRFAP1L1 ARMC9 SMIM29 STX7 GALNTL5 PADI4 MZB1 KREMEN2 AZI2 DEFB131B NR0B1 EVI2A ST6GALNAC4 PPP1R9A GALP FCRLB NEK5 KISS1R PCDHA11 INPPL1 SEPTIN5 SLC35G5 RCN3 RSPH10B2 KCNK17
PRODH ADORA2B EFNB1 OR8D4 LOC112694756 SPDYE12 PADI2 ATP5MGL ACSL6 ARID5A DOHH RAG2 ERMAP EXOSC8 CARS1 CERS3
